Gene set: latamoxef
Species: Homo sapiens
Database: Harmonizome dataset LINCS L1000 CMAP Chemical Perturbation Consensus Signatures
Set type: small molecule perturbation
Association: gene-small molecule associations by differential expression of gene following small molecule perturbation
Measurement: gene expression by L1000 assay

Increased expression (3):
- TOMM34 (translocase of outer mitochondrial membrane 34)
- KIT (KIT proto-oncogene, receptor tyrosine kinase)
- ADGRB3 (adhesion G protein-coupled receptor B3)

Decreased expression (4):
- MRPS16 (mitochondrial ribosomal protein S16)
- CASP10 (caspase 10)
- MPHOSPH8 (M-phase phosphoprotein 8)
- ZMYM2 (zinc finger MYM-type containing 2)
